Organism: Homo sapiens
Source: Enrichr library LINCS L1000 Chem Pert
Set type: genes differentially expressed after treatment with a drug or compound
Resource: https://clue.io/

Up-regulated or higher (105):
UBQLN2, SH3BP5, NR0B1, ZNHIT1, NOL3, DTL, PTPN6, ATP2B1, CDC40, ZRSR2, CLTB, AIMP2, CASP1, GNL3L, IGFBP1, STXBP1, ZNHIT3, CHGA, BHMT2, BCR, NR0B2, CUL4B, CYP2A7, ZPBP, C1QB,
PKP3, FGF5, KIF18B, PRCP, ZZEF1, KCNMA1, NREP, EDEM3, PHGDH, ZNF79, C11orf71, DDB2, NPBWR2, CARMIL1, ZSCAN16, LIG3, RASGRF1, ZNF93, ZNF787, AASS, ISOC1, PLXND1, HADHA, ST3GAL6, NR1H2,
ZNF839, ASMTL, GULP1, AKAP8L, PUM2, DDX31, PNLIPRP2, ZNRF4, PMP22, POLR1HASP, ZYX, ADH5, FOXC2, CREB3L1, ZNF783, NR2F6, ZSCAN12, ATP2B2, ADAMTSL3, ZNF329, JPT2, FOXJ3, BRD3OS, ATG9A, CYLD,
DDIT4, ZP2, PMPCA, ELAVL2, FAM163A, ATPAF2, AP1M2, ENC1, P4HTM, NPAS2, TRMT5, CPNE3, CCND3, NPM1, DYRK1B, ZNHIT2, ANKRD6, TP53BP1, RARB, ZNF84, KIF5C, ZWINT, ZNHIT6, MVP, ITGB3,
COMMD8, SPEN, ABHD2, ARL4A, APOE

Down-regulated or lower (106):
CLCNKB, ELAVL1, QTGAL, APEH, ATG12, COL11A1, LCOR, GPATCH3, TPD52L2, KCNG1, CRYBB1, EPAS1, ATP5PD, ZNF862, GFI1B, HESX1, CXCR3, ACVR1B, ZNF83, KCTD12, PIGF, GAPDH, TFDP1, CYB5B, C2CD2,
CALB2, RUVBL1, LDLR, LSR, TIMM17B, BBIP1, XK, DEGS1, BACE2, CLN3, CHST5, FLAD1, GM2A, CD81, FGFR2, HAT1, TGFB1, EP300, ILK, KPNA3, VPS28, ZNF821, EPB41L1, DNAJB4, EHMT1,
SLC35F6, AKIRIN2-AS1, CDK1, KRT6B, ANKRD12, STX4, ASS1, ANKRD2, B4GALT5, COMT, EMX1, TEX10, IFFO1, KIR3DX1, CACNB1, GNG5, PGGHG, DEFB1, IFRD1, PDPK1, KIF17, ISL1, B3GNT3, CRB1, CAPRIN1,
FDFT1, CHL1, GDPD5, COPS8, CPNE6, DNASE2, ATP5ME, DAXX, ASCL1, TXLNA, RRN3, CHIC2, CCL5, CAPNS1, ANK2, STXBP2, AKR1A1, CBFA2T2, SOCS2, LAIR1, DHX9, GJD2, PAF1, CASKIN2, CHRNA4,
ICE1, ARPP19, ABCC8, DENR, BBS7, STAT5B

Set: CPC015 HEPG2 6H-amsacrine-10.0
